Gene list: H1 Derived Cd31 Hand1-Overexpression GSE134906 1
Species: Homo sapiens
Database: Enrichr library RNAseq Automatic GEO Signatures Human
Study: GSE134906
Set type: genes differentially expressed between conditions of a GEO RNA-seq study

Up-regulated or higher (250):
ABCD3, ACADSB, ADAMTS2, ADAMTS4, ADAMTSL3, ADGRL2, AHCY, AKAP1, AKAP5, ALDH1A3, ALDH2, AMIGO2, AMOTL1, ANGPT2, ANKH, ANO3, ANTXR1, ANXA1, ARHGAP22, ARHGAP29, ARHGEF17, ARHGEF40, ASIP, ATP10D, B3GALNT1,
B3GALT5, BAG3, BARHL1, BMP1, BPNT2, BRINP1, C8orf33, CAPN5, CBLN2, CCDC183, CCSER1, CD4, CD82, CD9, CDH11, CEMIP2, CHST15, CHSY1, CLVS1, COL18A1, COL26A1, COL4A4, COL5A2, CPNE5, CPXM2,
CRABP2, CREB5, CSPP1, CYP3A7, CYRIA, DAAM1, DAGLA, DCBLD1, DHDH, DISP1, DKK3, DOK5, DPP6, DPY19L1, DPY19L3, DRP2, DUSP4, DYSF, EBF1, EDNRB, EGFLAM, EHD3, EMP1, ENDOD1, EPAS1,
EPHA7, ERRFI1, FAM110B, FAM13C, FBN1, FGD6, FGF10, FLNC, FN1, FOXD1, FRMD8, FRY, FZD6, GAS6, GAS7, GBP4, GDF2, GFPT2, GGCX, GGT2P, GJD2, GLDC, GPAA1P2, GREB1L, GSTM3,
HAND1, HAS2, HPS3, HUNK, IGDCC3, IL4R, INPP1, IRF8, ITGA1, ITGA11, ITGA8, ITGAL, ITLN2, KAT2B, KCNIP4, KCTD12, KIAA1549L, KLHDC8A, KLHL29, KLHL4, L1CAM, LAMA4, LAMC3, LAYN, LCN15,
LGI2, LHX8, LIMS3, LIMS4, LIPG, LMNA, LRFN2, LRRN4, LTBP2, LUM, LYSMD2, MAN1A1, MAN1C1, MASP1, MGAT4A, MGLL, MMP14, MMP28, MYO1B, MYZAP, NBL1, NBPF14, NEBL, NEO1, NES,
NINL, NOTCH2, NPR1, NQO1, NR3C1, NRG3, NTNG2, OAF, OBP2A, OLFML2A, OSBPL3, P4HA2, PAEP, PAQR8, PDGFRA, PDGFRB, PDLIM3, PKD1L1, PLA2G5, PLAT, PLCD1, PLEKHG4B, PLXDC1, PLXNA1, POSTN,
PPARG, PPFIBP2, PRICKLE2, PRRT4, PRSS35, PXDN, RCSD1, RGL1, RGS16, ROR1, RTL1, S100A11, SCARA3, SCHIP1, SCN4A, SCUBE1, SDC3, SDK1, SEMA5A, SEMA6D, SEPTIN11, SFRP1, SH3TC1, SIGLEC15, SLC19A1,
SLC25A30, SLC27A3, SLC35G1, SLC46A3, SLC7A2, SORCS1, SORD, SORD2P, SORL1, SOWAHB, SOX21, SPARC, SPATA13, SPP1, ST6GALNAC3, STARD13, STK17A, SULF2, SYN2, SYNDIG1, SYNM, TBX18, TGFBI, THSD4, TM4SF1,
TMEM154, TMEM235, TMEM35A, TNFAIP3, TNFRSF11A, TNS1, TNS3, TP53I11, TPM1, TRIM25, TRPC4, UPP1, VEGFA, VIPR2, VWF, WNT11, WNT5A, WT1, XAF1, ZCCHC24, ZMIZ1, ZNF320, ZNF321P, ZNF611, ZNF702P

Down-regulated or lower (250):
ABCC4 ABCG2 ACAP1 ACP5 ADAM11 ADCYAP1R1 ADGRE2 ADORA2A ADRA2A AIF1 AKAP19 AKR1C1 ALAS2 ALDH1A1 APBB1IP APOBR ARAP2 ARHGAP45 ARHGAP9 ARRDC3 ASCL2 ASH2L ASIC4 ASTN1 ATP2A3
ATP8A1 ATP8B3 BCAM BCL3 C11orf21 C1QTNF4 CA1 CADM4 CAVIN1 CBFA2T3 CCDC88B CCND3 CD200 CD226 CD300LG CD53 CD55 CD69 CD74 CEBPB CFP CLDN5 CMTM5 CNRIP1 COL24A1
COL6A4P2 COQ8A CORO1C CREG2 CRYM CSF3R CX3CL1 CXCL2 CYTL1 DAMA-236L13.19 DBNDD2 DOCK11 DOK3 EGF ELN EMILIN1 EMX1 ENTREP1 EPB42 F2RL2 FAM117A FAM78A FCER1G FCHO1 FERMT3
FGF11 FGFBP3 FJX1 FLI1 FMNL1 FOXH1 FZD9 GABRE GAD1 GATA1 GCSAML GDF3 GFI1 GFI1B GP1BA GP1BB GP9 GRIK5 GYPA GYPB GYPE H2AC18 HAND2 HBA1 HBBP1
HBE1 HBG2 HBZ HDC HEY2 HHEX HMCN2 HS3ST4 ICAM4 IFITM1 IKZF1 IL3RA INPP5D IRAG2 ITGA2B ITGB2 ITGB3 JAK3 JPH1 JUNB KCNA5 KCNC3 KCNC4 KCNH2 KCNQ1
KLF1 KLK1 LCN2 LCP2 LDLRAD3 LMO2 LMTK1 LRRC4 LRRC4B LY6G6E MAP3K5 MAPK11 MFNG MFSD2B MGAT3 MMRN1 MPIG6B MPP1 MS4A3 MYB MYCN MYCT1 MYL4 MYO1F NCF4
NCKAP1L NFE2 NOSTRIN NOTCH4 NPR3 NR5A2 NTRK1 NXF3 P2RX1 PCDH1 PDE4B PDE8B PDGFC PIK3IP1 PLA2G6 PLCG2 PLEK PLXDC2 PPP1R14C PRICKLE1 PRKAR2B PRKCZ PRND PTGDR2 PTGS1
PTPN6 RAC2 RASGRP2 RASGRP4 RBM38 RFTN1 RFX8 RGS18 RHAG RHOH RIPOR3 RP11-298I3.5 RP11-637O19.3 RP11-693N9.2 RP4-559A3.7 RTN1 RUNX1 RUNX1T1 RYR1 S100A4 SASH3 SCN7A SCN9A SELPLG SEMA4D
SEMA6B SERPING1 SFRP5 SIRPB2 SKIDA1 SLC18A2 SLC1A4 SLC27A2 SLC6A9 SMG1P4 SOX11 SOX18 SPI1 SPN SPNS2 SPRY1 STAR STAT5A STUM SULT1A1 TAL1 TBXAS1 TEC TENT5C TFR2
TINAGL1 TLDC2 TMEM132E TMEM164 TNFAIP2 TREML2 TRIM10 TRIM15 TRIM50 TRIM73 TSPAN32 TTC29 TTYH1 TUBA4A TYROBP UCP2 UNC13D VAV1 WAS WNT5B XXBAC-BPG32J3.20 ZFP36 ZNF219 ZNF385A ZP2
